Organism: Mus musculus
Source: Enrichr library RNAseq Automatic GEO Signatures Mouse
Set type: genes differentially expressed between conditions of a GEO RNA-seq study

Up-regulated or higher (250):
Grp Abca7 AC149090.1 Adra2b AI429214 AI593442 Aim2 Angptl3 Apcdd1 Aph1a Apol9a Atp1a1 Avil AW822252 B9d1 BC094916 Bdh1 Bnip3 C1qa C1qb C1qc Casp6 Ccl2 Ccl3 Ccl6
Ccl7 Ccl8 Ccl9 Cd4 Cd48 Cd53 Cd68 Cd69 Cdv3 Ceacam2 Cfp Chn2 Clec4a2 Clec4b1 Clec4g Cma1 Cntfr Copg2 Cpa3 Creg2 Csnk2a1 CT868723.1 Ctsc Cxcl13 Cyp7b1
Cyria Daam1 Daam2 Dapl1 Dck Dcp2 Ddc Ddx23 Dhtkd1 Dmrta1 Dnase1l2 Dpt Drp2 Dram2 DUSP13 Dyrk1a Edaradd Edil3 Egln3 Ehd3 Eif2ak2 Eif4a-ps4 Eif4a1 Elapor2 Emd
Epm2a Etf1 Ezh2 Fam163a Fanci Fastkd1 Fbxl14 Fcer1g Fcgr1 Fcgr2b Fcgr3 Frmd7 Galc Gata5 Gch1 Gimap7 Gldc Gm10171 GM10715 GM10718 GM10719 GM10800 Gm12669 Gm14017 Gm17641
Gm2541 Gm45208 Gm7609 Gm8797 Gm9761 Gpat2 Gprin3 Greb1l H2bc27 Hand2 Hdhd5 Hif3a Hmox1 Hs3st3b1 Hspa1a Hspa1b Htr3a Ifi206 Ifi209 Igha Igkc Iigp1c Il15 Il17rb Il1rl1
Inhbb Jchain Kat2b Kcnab2 Kctd12 Kdelr1 Kdm4a Lgals3bp Limk1 Lpin2 Lrrc4 Lrrn3 Lrrtm3 Lsm14b Lyz2 Marveld2 Max Mdfi Mitf Mpst Mrgprb1 Mrpl23 Ms4a6b Ms4a6c Ms4a6d
Mtss1 Mx1 Nfam1 Nfe2 Nkain1 Npc2 Npm3 Npr3 Ear2 Nr4a1 Nxph4 Ocln Pacsin1 Pcdhb5 Pdap1 Pex5l Pf4 Pilra Pla2g12a Polb Pon2 Ppp1r17 Ppp1r9a Prokr1 Prpf19
Prr29 Prrt2 Prrt4 Psenen-ps Qpct Rab3il1 Rab5c Racgap1 Raly Rassf8 Rbl1 Retreg3 Rraga Rtl5 Scart1 Scin Sdcbp2 Sele Selenot Sema4b Serinc2 Serpina3i Serpinb9b Sgk3 Sit1
Slc12a8 Slc1a3 Slc2a2 Slc40a1 Slc66a2 Slc8a1 Slc8a3 Slfn1 Snrpd3 Sp100 Sp110 Spag5 Spock1 St3gal3 Stk32c Stmnd1 Susd1 Syncrip Sytl3 Taf9 Tatdn2 Tbx20 Tbxas1 Tcf7 Tex30
Tlcd3a Tmem106a Tmem71 Trac Trappc10 Trbc1 Trmo Trpc2 Tusc3 Tvp23b Tyro3 Ube4a Ush1c Utp4 Vapb Vsig4 Wdr82 Wfdc17 Wnk4 Wnt2 Wnt7a Zfp941 Zfp97 Zfp987 Zswim6

Down-regulated or lower (250):
1600029O15Rik 2200002D01Rik A530016L24Rik Acad10 Acat3 Adamtsl1 Adcy2 Adcy3 Akap12 Amd-ps3 Angpt4 Angptl4 Aqp5 Baiap2l1 Baz1b Bmp6 Brme1 Cc2d1b Ccdc149 Ccdc60 Cd164l2 Cda Cebpb Cela1 Cep120
Cep131 Cgref1 Chrna7 Chtf18 CK137956 Clca2 Cldn5 Clec1a Clstn1 Cnksr3 Col23a1 Crabp2 Crlf1 Crocc Csgalnact1 Cutal D6Ertd527e Dact1 Ddit4l Dkk2 Dop1b Drd1 Dsc3 Dusp14 Ect2l
Efemp2 Lbp Enpp1 Epb41l1 Ercc4 Ern1 Fam110b Fam217a Fblim1 Fbxo32 Fhip2a Flt4 Fndc1 Foxc1 Foxc2 Foxp2 Frmpd4 Fut4 Gab2 Gdpd5 Gja4 Gjb4 Gjc2 Gkn3 Gli2
Gm13889 Gm15772 Gm15801 Gm17084 Gm20403 Gm20695 Gm21983 Gm6612 Gm7887 Gm8741 Gm8783 Gm904 Gna14 Gpbar1 Gpha2 Gpr150 Gramd2a Gxylt2 H2ac18 H2bc21 Hand1 Has1 Hcar1 Heatr5a Heyl
Hivep1 Hyi Il16 Impdh2-ps Irag1 Itgb5 Jph3 Kcne4 Kctd15 Kif7 Kng2 Krt14 Lancl3 Lefty1 Lepr Lgr6 Tbx1 Lmcd1 Lrg1 Ltbp1 Lurap1l Ly6k Lypd2 Maff Magee1
Magi1 Map4 Matcap2 Mboat1 Mcam Mcf2l Med13l Mef2c Mmrn1 Mmrn2 Mrpl27-ps Mtcl3 Mtss2 Myh10 Myo10 Myo1e Nacc2 Ncald Nectin2 Nes Nhsl2 Nos1ap Npy4r Nrip1 Nrsn1
Nrxn2 Numa1 Nup214 Nupr2 Osbpl3 Pald1 Pard3 Pcdhga9 Pde2a Pdzk1ip1 Peak1 Peli3 Pex26 Pgam1-ps2 Pigyl Pik3r2 Plcb1 Plekhd1 Plekhm3 Plekho2 Plxnb2 Pnck Ppp1r12b Prex2 Prickle1
Prickle2 Prkcz Psen2 Ptpn14 Ptprs Tns1 Rapgef5 Rasa4 Rassf3 Reln Rnf167 Robo4 Rora RP23-108H19.3 Rpl17-ps5 Rps12-ps9 Rps2-ps6 Rps27 Rubcn Rundc1 Samd4 Scn1a Sec14l1 Sec61g Sema6b
Serpine2 Shisa3 Slc45a3 Slc6a15 Smad1 Smarca2 Smtn Sntb1 Sphk1 Spint2 Sprr2a2 Spsb1 Spsb2 Ssc4d Stra6 Stum Synm Synpo Synpo2 Tbc1d5 Tert Tgfbr3 Tgm2 Thsd7a Tiam1
Tlr12 Tlx2 Tmem255b Tmem88 Tmsb15b1 Tnc Tnfrsf11b Tnk2 Tns2 Trim58 Trp53i11 Ttc28 Uaca Unc119 Usp43 Vmac Vtn Wscd1 Xpc Zbtb11 Zfp109 Zfp114 Zfp423 Zfp786 Zfp809

Set: Acvr1 Nfatc1Cre Aortic Months GSE122106 1
Study: GSE122106
